bexarotene DB00307 human GSE6914 sample 2680
Homo sapiens, Enrichr library Drug Perturbations from GEO

Study: GSE6914
Set type: genes differentially expressed after treatment with a drug or compound
Resource: http://www.ncbi.nlm.nih.gov/geo/

Up-regulated or higher (147):
- RPL6 (ribosomal protein L6)
- RPL24 (ribosomal protein L24)
- LDHA (lactate dehydrogenase A)
- RRM1 (ribonucleotide reductase catalytic subunit M1)
- RPS6 (ribosomal protein S6)
- PHB2 (prohibitin 2)
- PRDX4 (peroxiredoxin 4)
- RPL37 (ribosomal protein L37)
- NDUFA10 (NADH:ubiquinone oxidoreductase subunit A10)
- RPS4X (ribosomal protein S4 X-linked)
- PON2 (paraoxonase 2)
- RPL35 (ribosomal protein L35)
- RPL13 (ribosomal protein L13)
- RPS23 (ribosomal protein S23)
- RPL4 (ribosomal protein L4)
- CPOX (coproporphyrinogen oxidase)
- U2AF1 (U2 small nuclear RNA auxiliary factor 1)
- RPS17 (ribosomal protein S17)
- RPS15A (ribosomal protein S15a)
- UBA52 (ubiquitin A-52 residue ribosomal protein fusion product 1)
- RPS13 (ribosomal protein S13)
- RPL37A (ribosomal protein L37a)
- NACA (nascent polypeptide associated complex subunit alpha)
- RPLP0P6 (ribosomal protein lateral stalk subunit P0 pseudogene 6)
- FBL (fibrillarin rRNA 2'-O-methyltransferase)
- RPL13A (ribosomal protein L13a)
- ARMCX6 (armadillo repeat containing X-linked 6)
- SAT1 (spermidine/spermine N1-acetyltransferase 1)
- MRPL23 (mitochondrial ribosomal protein L23)
- EIF3D (eukaryotic translation initiation factor 3 subunit D)
- RPS27A (ribosomal protein S27a)
- BMP4 (bone morphogenetic protein 4)
- NDUFV1 (NADH:ubiquinone oxidoreductase core subunit V1)
- NAP1L4 (nucleosome assembly protein 1 like 4)
- HNRNPA1 (heterogeneous nuclear ribonucleoprotein A1)
- RPS16 (ribosomal protein S16)
- RPL32 (ribosomal protein L32)
- ACSL5 (acyl-CoA synthetase long chain family member 5)
- ILK (integrin linked kinase)
- ADIRF (adipogenesis regulatory factor)
- PSMC5 (proteasome 26S subunit, ATPase 5)
- RPL36A (ribosomal protein L36a)
- EIF4A3 (eukaryotic translation initiation factor 4A3)
- PTTG1 (PTTG1 regulator of sister chromatid separation, securin)
- SNHG32 (small nucleolar RNA host gene 32)
- FAU (FAU ubiquitin like and ribosomal protein S30 fusion)
- TRIM68 (tripartite motif containing 68)
- RPL30 (ribosomal protein L30)
- S100A14 (S100 calcium binding protein A14)
- RPL38 (ribosomal protein L38)
- PEG10 (paternally expressed 10)
- TPP1 (tripeptidyl peptidase 1)
- RUVBL2 (RuvB like AAA ATPase 2)
- PRKAG1 (protein kinase AMP-activated non-catalytic subunit gamma 1)
- SNRPD2 (small nuclear ribonucleoprotein D2 polypeptide)
- RPL29 (ribosomal protein L29)
- HIGD1A (HIG1 hypoxia inducible domain family member 1A)
- TRIM6-TRIM34 (TRIM6-TRIM34 readthrough)
- PARL (presenilin associated rhomboid like)
- RPL34 (ribosomal protein L34)
- RPS27 (ribosomal protein S27)
- RPL8 (ribosomal protein L8)
- IMPDH2 (inosine monophosphate dehydrogenase 2)
- RPL23A (ribosomal protein L23a)
- COX8A (cytochrome c oxidase subunit 8A)
- TAF10 (TATA-box binding protein associated factor 10)
- LGALS3 (galectin 3)
- CCNH (cyclin H)
- PRMT1 (protein arginine methyltransferase 1)
- RPLP0 (ribosomal protein lateral stalk subunit P0)
- RPS29 (ribosomal protein S29)
- ACAT1 (acetyl-CoA acetyltransferase 1)
- RPS24 (ribosomal protein S24)
- EIF3CL (eukaryotic translation initiation factor 3 subunit C like)
- RPS3A (ribosomal protein S3A)
- RPS9 (ribosomal protein S9)
- ISG15 (ISG15 ubiquitin like modifier)
- HNRNPA1P10 (heterogeneous nuclear ribonucleoprotein A1 pseudogene 10)
- PFDN5 (prefoldin subunit 5)
- DSG2 (desmoglein 2)
- RPS20 (ribosomal protein S20)
- SLC25A6 (solute carrier family 25 member 6)
- RPL19 (ribosomal protein L19)
- RPL3 (ribosomal protein L3)
- HUWE1 (HECT, UBA and WWE domain containing E3 ubiquitin protein ligase 1)
- RPS21 (ribosomal protein S21)
- RPS12 (ribosomal protein S12)
- RACK1 (receptor for activated C kinase 1)
- TRIM21 (tripartite motif containing 21)
- RPL31 (ribosomal protein L31)
- RPS5 (ribosomal protein S5)
- RPL21 (ribosomal protein L21)
- RPS3 (ribosomal protein S3)
- RPL11 (ribosomal protein L11)
- RPL17 (ribosomal protein L17)
- EIF3L (eukaryotic translation initiation factor 3 subunit L)
- EEF1G (eukaryotic translation elongation factor 1 gamma)
- EMG1 (EMG1 N1-specific pseudouridine methyltransferase)
- UBC (ubiquitin C)
- EEF1A1 (eukaryotic translation elongation factor 1 alpha 1)
- RPL10A (ribosomal protein L10a)
- NOP53 (NOP53 ribosome biogenesis factor)
- CD81 (CD81 molecule)
- RPL15 (ribosomal protein L15)
- SNRPB (small nuclear ribonucleoprotein polypeptides B and B1)
- RPS11 (ribosomal protein S11)
- HBE1 (hemoglobin subunit epsilon 1)
- RPL41 (ribosomal protein L41)
- PSMB3 (proteasome 20S subunit beta 3)
- RPL12 (ribosomal protein L12)
- RPS14 (ribosomal protein S14)
- PALLD (palladin, cytoskeletal associated protein)
- ATP6V1F (ATPase H+ transporting V1 subunit F)
- RPL27A (ribosomal protein L27a)
- EEF1B2 (eukaryotic translation elongation factor 1 beta 2)
- RPL18AP3 (ribosomal protein L18a pseudogene 3)
- RPL7A (ribosomal protein L7a)
- RPL26 (ribosomal protein L26)
- RPL9 (ribosomal protein L9)
- MRPL17 (mitochondrial ribosomal protein L17)
- TRIM5 (tripartite motif containing 5)
- GJA1 (gap junction protein alpha 1)
- RPL36AL (ribosomal protein L36a like)
- RBM3 (RNA binding motif protein 3)
- RPL14 (ribosomal protein L14)
- TPI1 (triosephosphate isomerase 1)
- NPM1 (nucleophosmin 1)
- UQCRH (ubiquinol-cytochrome c reductase hinge protein)
- BZW2 (basic leucine zipper and W2 domains 2)
- PSMB7 (proteasome 20S subunit beta 7)
- RPLP2 (ribosomal protein lateral stalk subunit P2)
- GAPDH (glyceraldehyde-3-phosphate dehydrogenase)
- RPL22 (ribosomal protein L22)
- RPS15 (ribosomal protein S15)
- RPS18 (ribosomal protein S18)
- ARFIP2 (ARF interacting protein 2)
- RPSA (ribosomal protein SA)
- RPS19 (ribosomal protein S19)
- RPL13AP6 (ribosomal protein L13a pseudogene 6)
- PRKACB (protein kinase cAMP-activated catalytic subunit beta)
- HBG2 (hemoglobin subunit gamma 2)
- EIF6 (eukaryotic translation initiation factor 6)
- RPL28 (ribosomal protein L28)
- CIRBP (cold inducible RNA binding protein)
- OSBPL8 (oxysterol binding protein like 8)
- PNRC2 (proline rich nuclear receptor coactivator 2)
- ODC1 (ornithine decarboxylase 1)

Down-regulated or lower (453):
PERP, DYNLL1, THOC2, LGALS1, DPM1, EZR, VAPA, GLRX2, PRC1, TRMT112, TMBIM6, SERBP1, HMGA2, TMEM258, PABPC4, SETP4, BLOC1S5, PDIA3, MAGEA3, TFRC, CAPZA2, CBX3, MT1H, COPB1, H3P6,
MALL, SLC20A1, KPNA2, COMMD8, PKM, CST6, SSR4, TARS1, RPL27, RSL24D1, TUBB3, CTNNB1, TMEM126B, PDGFC, ANXA5, HMGA1, C1QBP, HDAC2, OLA1, SPTLC1, GOLPH3, TBCA, CFL1, LASP1, PDCD10,
TM9SF2, TMA7, PTP4A2, S100A6, SLC39A14, OAT, TSC22D1, UBE2A, AKAP12, ANXA3, NARS1, HOXA9, S100A10, CSE1L, SNRPG, DNAJA1, ITPRID2, TOMM7, CNN3, ARPC3, ARPC1A, PTMAP5, HSBP1, CYB5B, GDI1,
SRSF2, SERPINH1, MET, SMS, ATF4, UBA1, CD9, NUCLEOLIN, BAG3, EPCAM, H4C3, HSPA8, HSP90AA1, RAD21, OAZ1, ARPC1B, MARS1, PPP2CA, PFKP, NDUFC2, CNIH1, ACTR3, KRT18, HMGB1, PPIB,
PLS3, RHOB, ARL6IP1, CAPZA1, CCT6A, PPID, RAC1, ANXA2P2, HNRNPC, GHITM, PDIA6, SUMO2, COX17, LOC728825, BANF1, HPCAL1, ABHD3, CCNI, G6PD, MEA1, PTMA, MKNK2, ARHGAP29, PABPC1, MSN,
SUB1, SLC3A2, ADAM9, DPYSL2, CAPN2, LMNB1, RHOA, PRNP, CALM2, PTTG1IP, YWHAB, PDP1, GSTP1, RAN, RBBP4, MAGEA6, LAPTM4B, HTATSF1, MORF4L2, CETN3, SERF2, COX7A2, EIF3G, G3BP1, NUP43,
BDNF, F2RL1, COTL1, CYFIP1, PRDX2, SMURF2, DKK1, SSR1, CKS2, SLC7A5, MT1G, NGRN, UBE2S, CAPRIN1, ATP5F1A, SEPTIN10, ASNS, AARS1, RHOC, C11orf58, IFITM2, MT1F, ATP5PB, CBX1, TMED10,
SPATS2L, RTN4, HMGN1, STK39, IGFBP2, TMEM123, ATP5MF, DSTN, MSMO1, RPS27L, ELOC, KLF10, CSTB, MTCH1, NONO, UBE2E1, HSP90B1, PGRMC1, EREG, RGS2, MTHFD1, FTL, CORO1C, SLC25A5, CRABP2,
ARPC2, TGIF1, ANXA2, TMED2, RTEL1, NAA50, KRT19, CCT2, ENOPH1, SRSF9, HNRNPA3, RAB6C, GNB1, MORF4, TRIP12, VCAN, HNRNPA2B1, MLF2, MRPL19, EIF2S2, HPRT1, SRP14, EEF1A2, VAMP7, MT1E,
PFN1, MT1HL1, CCT4, ACTG1, SARS1, MCTS1, ITGB1, CAV1, LGALS3BP, RPL36, CTR9, NOP10, RPL7, PEBP1, NMU, AKR7A2, TPT1, RPA3, AP3S1, MT2A, GARS1, CREG1, IDH1, COX5A, NAP1L1,
YWHAE, RFC4, PRPF19, PSMA4, TDP2, CYP24A1, SLC39A6, SOX9, RLIM, TXNRD1, TOP1, KLF2, PDIA4, PRDX1, TRMT5, PTGES3, LSR, TRIB1, EIF3A, PCBP1, CD44, CDK2AP1, STIP1, SPCS1, YWHAZ,
RTL8C, YME1L1, NME1, GNL3, RPS8, UBA2, SCD, YARS1, RAB5IF, CEBPB, WDR82, S100A11, NDUFA1, CLU, ATP5F1E, KTN1, ENY2, FKBP3, PSAT1, ATP1A1, STRAP, HSPE1, RHOBTB3, POLR2E, HMMR,
HSPA1B, ATP5PD, MTHFD2, SMNDC1, CYB5R3, MOSPD1, PTBP1, CDIPT, TUBB, HDAC1, HSPA5, EIF4A1, NDUFC1, DYNLT1, DBI, RRM2, CMTM6, ITM2B, BMI1, IARS1, PRDX3, RPL39, TSPYL1, HSP90AB1, MAD2L1,
CAP1, PABPC3, FAM120A, MT1X, MYL12B, NDUFAB1, IRAK1, CUL4B, AGPAT5, P4HB, FTH1P5, RAP1B, PHGDH, TMEM14A, EIF1, EIF4G2, TKT, CIAO2B, GPX1, S100A4, SEC61G, ERP29, NXN, MIR1244-3, PPP2CB,
H2AZ1, PRKAR1A, TMSB4X, SRP9, MAGEA2B, H1-0, ATP1B3, MRPL18, CTCFL, TPM2, GPI, FAM3C, YBX3, COX7C, GNAS, KCMF1, LAPTM4A, NPC2, GPRC5A, BCAP31, HSPD1, FLNA, HMGB3, USO1, EIF2S3,
SNX3, SOD1, PLIN3, ADGRG6, TRIOBP, MLEC, IFITM3, ID2, PGK1, RAP1A, DDOST, HNRNPK, HMGN3, DLD, RPS25, NDUFB4, SNRPE, RCN2, LOC100505584, VBP1, NME1-NME2, SDCBP, CAPNS1, ETFA, ARF4,
EIF5A, HSPB1, TXNL1, BSG, YBX1, CCT5, ARPC5, FKBP4, CHORDC1, B2M, AGL, MANF, CHMP5, FMR1, CCND1, ZMPSTE24, PAICS, COPS5, UNG, EIF4A2, HSPA9, HNRNPR, FAT1, STAG2, TUBA1A,
TNFRSF12A, YWHAQ, ISOC1, HMGB2, GMNN, XPOT, ACTN4, DUSP6, TCEA1, JTB, SINHCAF, CANX, AHSA1, BEX3, SEPTIN2, MSX1, SELENOF, CACYBP, NPTN, ERH, PSMG2, CYCS, HIF1A, ZC3H15, IGF2BP2,
LBR, CDH3, NFE2L2
